# Lead(IV) Acetate-600 mg/kg in Saline-Rat-Liver-5d

Organism: Rattus norvegicus
Source: Enrichr library DrugMatrix
Set type: genes differentially expressed in rat or human cells and tissues after a compound
Resource: https://ntp.niehs.nih.gov/drugmatrix/

Up-regulated or higher (336):
Mtss1, Gnmt, Pold4, Uxt, Ctss, Copb2, Plpp3, Emc3, Plpbp, Lypla2, Tuba1b, Mpst, C9, Apoe, Sod1, Selenbp1, Id3, Idh3g, Enpp2, Egfr, Pole4, Pdcd6ip, Dusp7, Acox1, Tarbp2,
Abhd14b, Sult1e1, Tor1aip1, Hmgn1, Atp6ap2, C1qc, C1qbp, Ppp1cc, Cyp2e1, Sft2d1, Cxxc5, Rraga, Hrk, Tp53i13, Eif4ebp1, Mat1a, Micos10, Serpina3n, Gadd45gip1, Maf, Asgr1, Vps29, Pigu, Cth, Serpina7,
Fmo1, Fcf1, Psme1, Atp6v1f, Cyp1a2, Icam1, Smpd1, Abcb11, LOC679725, Txnip, Ndufb11, Rpl10, Ces1c, Papolb, Degs1, Macrod1, Ppif, Ivns1abp, Tmt1a, Gnpnat1, Cd63, Ywhah, Dcxr, Mrfap1, Hprt1,
Rmnd1, Fbp1, RGD1563521, Timm23, Cfi, Tram1, C4bpb, Dram2, Retreg1, Nipsnap1, Ap2m1, Lamtor2, Sccpdh, Tmem50a, Il1rap, Bcas2, Gstt3, Ppp3r1, Dmgdh, Jade1, Myo1b, Selenof, Popdc2, Ftcd, Rpl39,
Akr1d1, Sdhb, Lyve1, Hspe1, Otc, Upb1, Jkamp, Mat2b, C4bpa, Atp5mc2, Havcr1, Cldn3, Ca3, Slc25a20, Sub1, Cnppd1, Csad, Slc38a3, Ube2b, Apcs, Hsd17b6, Proc, Eif5, Sar1b, Lamp2,
Fmo3, Rnf128, Dsp, Tmem176a, Cyp1a1, Kansl2, Pgrmc1, Spp2, Ppm1b, Zfand6, Serpina10, Cpb2, Cyp2c6, Hnrnpf, C13h1orf115, Rab11a, Rnd2, Sds, Sec11a, Slc25a33, Clu, Ctsc, Polr2g, Npc2, Cideb,
Cp, Cyp3a18, Wbp2, Tm4sf4, Mrps31, Stap2, Nherf1, Cyp3a9, Ugt2b15, Auh, Dhtkd1, Cpt1a, Pabir1, Ebp, Srsf11, Cbr4, C1qb, Cyp2a2, Cdo1, Pigr, A2m, Rps20, Mgst1, Mrpl43, Slc6a13,
Glyatl2, Hadh, Ttc1, Fkbp1a, Alb, SULT1C1, Ephx1, Epcam, Btf3, Aspg, Mst1, Cyp7a1, Slc2a2, Apoa1, Gys2, Ctsl, Yipf1, Cnn3, Hbp1, Ptgr1, Pemt, Igfbp2, Lurap1l, Pdlim1, Xylb,
Rpl12, Slc27a2, Adh1c, Kynu, Dpys, Arf4, Mtarc2, Rheb, Atp1b3, Tspan12, Cdc42, Nipsnap3a, Slc25a3, Gstm1, Gsta3, Atp5pb, Smad5, Mrps25, Timm8a1, Hsd17b2, C5h1orf210, RGD1561181, Psma6, Snx5, Stradb, Cib1,
Farsb, Gsta2, Mrpl17, Nme3, Tbca, Prdx1, Grhpr, Gamt, Usp18, Slc40a1, Ppp2r5e, Adh4, UGT1A6, Rps10, Lrp11, Ammecr1l, Gemin6, Mpc1, Pnpla2, Ugp2, Klkb1, Acox2, Gjb1, Psma1, Cyp2c22,
Prdx4, Pyroxd2, Sdcbp, Stat3, Erlin1, Klf9, Nedd4, Cox7a2l, Cyb5a, Cela1, Vtn, Tmem256, Rpl23, Decr1, CES5, Dnaja2, Fabp7, Ca5a, Pfdn5, Dennd5a, Trappc6a, Ethe1, Nedd8, Psmb7, Pgam1,
Hacd2, RGD1564906, LOC498277, Snrpel1, Cyp3a23-3a1, Pccb, Csnk1d, Alad, Ccl6, Itih3, Slc10a1, Rps15, Herpud1, Grpel1, Slc37a4, Cyp2c11, Hacl1, Calm2, Yipf5, Fmo5, Apoa5, Hoga1, Serpind1, Nupr1, Polg2,
Ahcy, Rack1, Cisd1, Ugdh, Plg, Gchfr, Vps25, Dhrs1, Itih4, Cstb, Bsg, Scp2, Ccs, Bri3, Tns1, Npm1, Fcgrt, Ube2v2, Cycs, Inmt, Hnrnpk, Apoa2, Gstp1, Cpq, Use1,
Trir, Fh, Aif1, Mrps23, Pbld1, Rnf5, Marchf6, Churc1, Ak3, Clec4f

Down-regulated or lower (264):
Mxd4, Fasn, Gbe1, Akr7a3, Rcbtb2, Chpt1, Cdh17, Mgat4b, Pecr, Tspan31, Nt5e, Orm1, Psmb4, Mif, Lipc, Rpl32, Pck1, Mpp1, Rps17, Gck, Dhx38, Atp5mf, Pacc1, As3mt, Hspa5,
G0s2, Clpx, Myh9, Fbxw5, Pklr, Napa, Acadvl, Bmal1, Selenop, Adipor2, Depp1, Eef1g, Papss2, Prodh1, Psmd2, Acp2, Sult1a1, Rps19, Pkdcc, Acaa2, Cmtr1, Rab5if, Sephs2, Pmvk, Ang,
Vmp1, Pdia5, Idi1, Rbbp7, Tat, Tst, Tmed9, RGD1565157, Serping1, Baat, Os9, Ldha, Pgk1, Slpi, Psmb3, Abt1, Cmbl, Rps3a, Manf, Pts, Phlda3, Rpsa, Gabarap, Akr1a1, Nptxr,
Cox7b, Chdh, Rps6, Swi5, Mgat3, Dis3l, Slc25a25, Etfb, Hp, Oaf, Prph, Ndufa3, C3, Comt, Atp5mc1, Zc3h15-ps3, Tsc22d1, Avpr1a, Ndufs2, Bach1, Azgp1, Rdh16, Rarres2, Akr1c14, Psma5,
Gclc, St3gal6, Son, Gk, Septin9, Ier2, Hao2, Nop10, Abcc6, Atp5po, Lypla1, Syvn1, Aldh3a2, Glul, Acsl4, Cdc50a, Serpina3m, Atp5f1a, Sec11c, Tmbim6, Crot, Dgat2, Vkorc1, Park7, Dcaf4,
Rida, Kdelr2, Ccz1, Tmem135, Eci3, Dhrs3, Enpp3, Fam120a, Hsd17b10, Hrg, Aadat, Ppp1r3c, Zfp638, Hsd3b7, Gc, Rpl6, Uso1, Sult2a1, Wdr1, Dph3, Shmt2, Fbxo9, Osgin1, Inhbe, Serpina3c,
Tmed7, Psmd3, Eef2, Mrpl15, Acat1, Cyp4f6, Gsap, Gckr, Rpl29, Ybx1, Arhgef19, Sumo3, Hmgcs1, Phb2, Acss2, Amfr, Apoc1, Atp5f1c, Stac3, Insig2, Nr1h4, Pttg1ip, Pdia3, Rbm8a, Hspa8,
Fam162a, Tacr1, Adra2b, Clta, HSD3B, Cops9, Pnrc1, Fetub, Eef1b2, Psmc2, Notch2, Adhfe1, Ldhal1, LOC120101643, Mvd, Aadac, Nrep, Ran, Pgap6, Zfp36l1, Tmem150a, Btg2, Sparc, Vdac3, Arap1,
Aldh6a1, Nap1l4, Sc5d, Slc38a2, Kmo, Acadl, Tollip, Pxmp2, Atp5mc3, Ip6k1, Msmo1, Lrp1, Rnase4, Fabp1, Ndufb7, Cd74, Tubb4b, Cyp2f4, Ppp4r3a, Nr1h3, Isca2, Rab38, Uqcrh, Acta2, Map2k5,
Sec63, Cdh1, Slc22a18, Tm9sf2, Esd, Cyp51, Fth1, Cavin3, Pex13, Agpat2, Trap1, Samm50, Acads, Stmn1, Acly, Slc22a1, Pon2, G6pc1, Srd5a1, Cxcl12, Rps8, Rps11, Nsdhl, Prelid1, Rnaset2,
Pon1, Nlgn2, Ankrd13c, Id2, Pah, Ybx3, Csrp1, Cbs, Scarb1, Ndufs7, Sae1, Tsku, Usp38, Sigmar1
